Organism: Homo sapiens
Source: Enrichr library LINCS L1000 Chem Pert
Set type: genes differentially expressed after treatment with a drug or compound
Resource: https://clue.io/

Up-regulated or higher (36):
- PSMB5 (proteasome 20S subunit beta 5)
- INSR (insulin receptor)
- PADI2 (peptidyl arginine deiminase 2)
- RABGAP1L (RAB GTPase activating protein 1 like)
- ABHD4 (abhydrolase domain containing 4, N-acyl phospholipase B)
- GADD45B (growth arrest and DNA damage inducible beta)
- TXNIP (thioredoxin interacting protein)
- ASPN (asporin)
- CYTH1 (cytohesin 1)
- CRISP3 (cysteine rich secretory protein 3)
- GRAMD1C (GRAM domain containing 1C)
- MT1F (metallothionein 1F)
- XIST (X inactive specific transcript)
- DKK1 (dickkopf Wnt signaling pathway inhibitor 1)
- COL10A1 (collagen type X alpha 1 chain)
- CRELD2 (CRELD disulfide isomerase 2)
- MMP11 (matrix metallopeptidase 11)
- CX3CL1 (C-X3-C motif chemokine ligand 1)
- NCALD (neurocalcin delta)
- HSPA2 (heat shock protein family A (Hsp70) member 2)
- PLXNB2 (plexin B2)
- POSTN (periostin)
- ALDH5A1 (aldehyde dehydrogenase 5 family member A1)
- EDN1 (endothelin 1)
- LIMS1 (LIM zinc finger domain containing 1)
- GABRP (gamma-aminobutyric acid type A receptor subunit pi)
- ITGBL1 (integrin subunit beta like 1)
- VASH1 (vasohibin 1)
- MT1E (metallothionein 1E)
- EGR1 (early growth response 1)
- COL11A1 (collagen type XI alpha 1 chain)
- MEF2C (myocyte enhancer factor 2C)
- SULF1 (sulfatase 1)
- TIMP3 (TIMP metallopeptidase inhibitor 3)
- KLF10 (KLF transcription factor 10)
- ISLR (immunoglobulin superfamily containing leucine rich repeat)

Down-regulated or lower (44):
ADAMTS1, ADH1B, AK4, AKR1B1, ALDOC, AOX1, BCHE, BNIP3, C3, CD36, CD47, CHN2, CYB5A, DDC, DDIT4, DDX3Y, DMTF1, ENO2, FABP4, FAM162A, GYG1, HK2, HLA-DPA1, INSIG1, L1CAM,
LGR5, LPIN1, LUM, MAPKAPK5, MREG, MS4A6A, NR2F1, ODC1, P4HA1, PGK1, PGM1, PLAT, PMP22, PPA1, S100A8, S100A9, SCD, SPAG4, SRGN

Set: LJP008 HA1E 24H-GSK-1059615-0.04
